BRD-K67566344_KU-0063794_A375_6.0_h_10.0_um
Homo sapiens, Harmonizome dataset LINCS L1000 CMAP Signatures of Differentially Expressed Genes for Small Molecules

Set type: small molecule perturbation
Association: gene-small molecule associations by differential expression of gene following small molecule perturbation
Measurement: gene expression by L1000 assay

Increased expression (18):
- 1060P11.3
- ADGRE5 (adhesion G protein-coupled receptor E5)
- ARHGEF2 (Rho/Rac guanine nucleotide exchange factor 2)
- CCNG2 (cyclin G2)
- CHI3L1 (chitinase 3 like 1)
- DNAJB2 (DnaJ heat shock protein family (Hsp40) member B2)
- FOXO3 (forkhead box O3)
- HNRNPA1 (heterogeneous nuclear ribonucleoprotein A1)
- IGFBP3 (insulin like growth factor binding protein 3)
- MGLL (monoglyceride lipase)
- MYC (MYC proto-oncogene, bHLH transcription factor)
- NFIB (nuclear factor I B)
- PRSS23 (serine protease 23)
- RELB (RELB proto-oncogene, NF-kB subunit)
- TFAP2B (transcription factor AP-2 beta)
- VCAN (versican)
- WDR45 (WD repeat domain 45)
- XIST (X inactive specific transcript)

Decreased expression (29):
CALM1, CALU, CEACAM1, CLTB, CYB5A, DDX3Y, DNAJA1, DNAJB1, ELANE, GABRE, GCLM, GJA1, HMGCS1, HSPH1, ICMT, LAPTM4B, LSM1, ME1, NT5DC2, RPS6KA1, SDC2, SEL1L3, SERPINH1, SLPI, SRGN,
STIP1, TLR4, TM9SF2, UFD1
